# IER3IP1

Organism: Homo sapiens
Source: Harmonizome dataset CM4AI KOLF21J CRISPRi Gene Perturbation Atlas
Set type: gene perturbation
Association: gene-gene perturbation associations by differential expression of gene A following perturbation of gene B
Measurement: gene expression by RNA-seq

immediate early response 3 interacting protein 1. This gene encodes a small protein that is localized to the endoplasmic reticulum (ER) and may play a role in the ER stress response by mediating cell differentiation and apoptosis. Transcription of this gene is regulated by tumor necrosis factor alpha and specificity protein 1 (Sp1). Mutations in this gene may play a role in microcephaly, epilepsy, and diabetes syndrome (MEDS), and a pseudogene of this gene is located on the long arm of chromosome 12. [provided by RefSeq, Dec 2011] (NCBI Entrez Gene Database, 51124)

Increased expression (229):
PCDHGB2, DMRT1, GDPD3, NOTUM, TFEC, DRD3, MYOC, RFPL2, SLITRK1, REN, NUTM2E, GPR20, CD27, CFAP206, PLA2G2C, RLBP1, PON1, CPHXL2, ADAMTS15, NANOS2, IZUMO3, PDYN, SIGLEC5, AZGP1, CEP295NL,
CCNB3, HSD3B2, PEAR1, SLC15A4, CES5A, OR10A3, OR10A6, LRRC14B, CCL3L3, CD68, TSPAN1, SPACA5, MAS1, NMUR1, CHRNA10, BOLA2, RNASEL, BTBD16, CRYGB, HBZ, RPL3L, NLRP10, FSCN2, EDDM3A, LCN12,
NEUROG3, MAGED4, GNG13, HRG, GPR55, LOC124901872, CXCL13, STX11, SPRR2F, FMO2, OR1C1, ASB4, TUBA4B, CNTN6, YIPF7, DDC, HAO2, SPMIP10, C17orf113, DNAAF6, MEIOSIN, ITPRID1, CFAP157, GPRASP3, ELFN2,
HNF1A, BEST3, HAL, IL12RB1, CD300LG, OR2A2, OR2A25, HBA2, PIGZ, TIFAB, CARD18, C1orf87, ZNF280A, TNFRSF19, ABHD15, C6, PCK1, MS4A13, CREB3L3, BARHL1, NHLRC4, CHRD, SCG2, WFDC9, FGR,
KRT17, CEACAM16, CIDEA, B4GALT5, IL12A, PRSS55, BPIFA3, TMIGD3, ANKRD33, STMND1, NIPAL4, SCNN1B, PLGLB1, B4GALNT2, CHRNA2, PMP2, PHOX2A, PRM1, S100Z, AQP3, SLC11A1, DKK4, SHOX2, CH25H, MAB21L1,
IFNL4, GAB3, MUC17, CCL15, EBF2, DNTT, ISL1, B4GALNT1, GH1, ADCY4, CYTH4, ANGPTL6, ARHGAP40, ADAM18, LANCL3, SSX3, NEUROD2, LRRN4, WNT1, TTC22, ZNF485, DHRS9, ANXA1, IL10RA, DLX1,
CLCA1, GPR61, CA5A, PRAP1, LAMP3, TGM6, NR2E1, MOS, BCL7C, RASSF6, RBM33, SERPINA10, LSMEM1, PRRC2C, CFP, UTP18, PGM3, DISP3, CSMD2, GUCY2C, SFT2D2, ATG7, ENO3, CD52, MESD,
CFAP36, FAM78A, MORC2, PROM1, NDUFB7, KIF13B, INPP5A, SLC38A10, MPV17L, OLFM3, AMH, FLT3, CEP85, NUTM2F, PGBDF, NCOA1, TCEAL1, CTH, NPY, TRMT1L, PHF14, SERF1A, TEKT2, LMAN2L, FIBIN,
BANF1, MYBPC2, SSR3, DHRS4, NR1I2, DCST1, UTS2B, BCO1, MMP11, EXOC1, ZCCHC7, ASNSD1, SREBF2, COQ4, ZNF587, BTF3L4, MRPL27, SPNS1, B3GNT5, BDH2, KIAA0513, PPIB, IQCJ, ZNF239, ZNF136,
RRBP1, SLC22A5, ZNHIT6, APTX

Decreased expression (96):
- CLIC5 (CLIC family member 5)
- ADGRE3 (adhesion G protein-coupled receptor E3)
- BATF2 (basic leucine zipper ATF-like transcription factor 2)
- TLR2 (toll like receptor 2)
- NBPF10 (NBPF member 10)
- RGPD1 (RANBP2 like and GRIP domain containing 1)
- CHAD (chondroadherin)
- GJA9 (gap junction protein alpha 9)
- LOC114841035 (uncharacterized LOC114841035)
- CHRFAM7A (CHRNA7 (exons 5-10) and FAM7A (exons A-E) fusion)
- PCDHB9 (protocadherin beta 9)
- SMARCD1 (SWI/SNF related BAF chromatin remodeling complex subunit D1)
- RIMBP2 (RIMS binding protein 2)
- KCTD4 (potassium channel tetramerization domain containing 4)
- GADL1 (GAD like acidic amino acid decarboxylase 1)
- SLC24A5 (solute carrier family 24 member 5)
- SULT1A3 (sulfotransferase family 1A member 3)
- IL18R1 (interleukin 18 receptor 1)
- CORO6 (coronin 6)
- ADSS2 (adenylosuccinate synthase 2)
- PDC (phosducin)
- PPP1R27 (protein phosphatase 1 regulatory subunit 27)
- NCR1 (natural cytotoxicity triggering receptor 1)
- TMEM231 (transmembrane protein 231)
- P2RX1 (purinergic receptor P2X 1)
- ERFE (erythroferrone)
- SLC22A25 (solute carrier family 22 member 25)
- P2RX2 (purinergic receptor P2X 2)
- TMIE (transmembrane inner ear)
- OR2A7 (olfactory receptor family 2 subfamily A member 7)
- UBAP1L (ubiquitin associated protein 1 like)
- MASP2 (MBL associated serine protease 2)
- CD300A (CD300a molecule)
- CACNB3 (calcium voltage-gated channel auxiliary subunit beta 3)
- NCAN (neurocan)
- IFT25 (intraflagellar transport 25)
- ZDHHC6 (zDHHC palmitoyltransferase 6)
- PPM1E (protein phosphatase, Mg2+/Mn2+ dependent 1E)
- ZKSCAN8 (zinc finger with KRAB and SCAN domains 8)
- KIDINS220 (kinase D interacting substrate 220)
- HMGB1 (high mobility group box 1)
- TAF9 (TATA-box binding protein associated factor 9)
- HAGH (hydroxyacylglutathione hydrolase)
- IGSF11 (immunoglobulin superfamily member 11)
- SHBG (sex hormone binding globulin)
- IER5L (immediate early response 5 like)
- NRP2 (neuropilin 2)
- ARL10 (ARF like GTPase 10)
- HINT1 (histidine triad nucleotide binding protein 1)
- PEX3 (peroxisomal biogenesis factor 3)
- PROKR1 (prokineticin receptor 1)
- KLHDC8B (kelch domain containing 8B)
- TPBG (trophoblast glycoprotein)
- ASCC2 (activating signal cointegrator 1 complex subunit 2)
- PABPC5 (poly(A) binding protein cytoplasmic 5)
- SOX15 (SRY-box transcription factor 15)
- GHITM (growth hormone inducible transmembrane protein)
- PLA2G15 (phospholipase A2 group XV)
- MRPL4 (mitochondrial ribosomal protein L4)
- RGS2 (regulator of G protein signaling 2)
- PFKFB1 (6-phosphofructo-2-kinase/fructose-2,6-biphosphatase 1)
- MID2 (midline 2)
- DNPH1 (2'-deoxynucleoside 5'-phosphate N-hydrolase 1)
- RSPO2 (R-spondin 2)
- TGM2 (transglutaminase 2)
- DIPK1A (divergent protein kinase domain 1A)
- CNGA1 (cyclic nucleotide gated channel subunit alpha 1)
- TUSC2 (tumor suppressor 2, mitochondrial calcium regulator)
- ACVR1B (activin A receptor type 1B)
- KRT7 (keratin 7)
- SINHCAF (SIN3-HDAC complex associated factor)
- CDKN2D (cyclin dependent kinase inhibitor 2D)
- DPF3 (double PHD fingers 3)
- CASP6 (caspase 6)
- CTBP2 (C-terminal binding protein 2)
- PAFAH1B1 (platelet activating factor acetylhydrolase 1b regulatory subunit 1)
- ZNF3 (zinc finger protein 3)
- HMGN1 (high mobility group nucleosome binding domain 1)
- NEXMIF (neurite extension and migration factor)
- FHDC1 (FH2 domain containing 1)
- DCAF5 (DDB1 and CUL4 associated factor 5)
- ADAMTS9 (ADAM metallopeptidase with thrombospondin type 1 motif 9)
- RPS4X (ribosomal protein S4 X-linked)
- RGS3 (regulator of G protein signaling 3)
- NLRC4 (NLR family CARD domain containing 4)
- KANK4 (KN motif and ankyrin repeat domains 4)
- KIFC1 (kinesin family member C1)
- APLP1 (amyloid beta precursor like protein 1)
- LYSMD2 (LysM domain containing 2)
- TSPO (translocator protein)
- MOGAT1 (monoacylglycerol O-acyltransferase 1)
- FANCD2OS (FANCD2 opposite strand)
- SMU1 (SMU1 DNA replication regulator and spliceosomal factor)
- NEDD9 (neural precursor cell expressed, developmentally down-regulated 9)
- ZNF773 (zinc finger protein 773)
- SLC8B1 (solute carrier family 8 member B1)
